# gliclazide-2870

Organism: Homo sapiens
Source: Harmonizome dataset CMAP Signatures of Differentially Expressed Genes for Small Molecules
Set type: small molecule perturbation
Association: gene-small molecule associations by differential expression of gene following small molecule perturbation
Measurement: gene expression by microarray

Increased expression (100):
- UCHL1 (ubiquitin C-terminal hydrolase L1)
- DYNC1LI2 (dynein cytoplasmic 1 light intermediate chain 2)
- H3C12 (H3 clustered histone 12)
- SLC23A2 (solute carrier family 23 member 2)
- PDE4C (phosphodiesterase 4C)
- HMOX1 (heme oxygenase 1)
- PHOX2B (paired like homeobox 2B)
- CNGB3 (cyclic nucleotide gated channel subunit beta 3)
- HOXA9 (homeobox A9)
- CES3 (carboxylesterase 3)
- LOC100131510
- SP4 (Sp4 transcription factor)
- CR1 (complement C3b/C4b receptor 1 (Knops blood group))
- MOB3B (MOB kinase activator 3B)
- TFAP2A (transcription factor AP-2 alpha)
- SCN11A (sodium voltage-gated channel alpha subunit 11)
- NECTIN1 (nectin cell adhesion molecule 1)
- TGFB2 (transforming growth factor beta 2)
- SHFL (shiftless antiviral inhibitor of ribosomal frameshifting)
- C10orf95 (chromosome 10 open reading frame 95)
- RHAG (Rh associated glycoprotein)
- SLC2A1 (solute carrier family 2 member 1)
- CRTC1 (CREB regulated transcription coactivator 1)
- GGA1 (golgi associated, gamma adaptin ear containing, ARF binding protein 1)
- TAS2R1 (taste 2 receptor member 1)
- PDPN (podoplanin)
- RHOH (ras homolog family member H)
- ZNF528 (zinc finger protein 528)
- CD6 (CD6 molecule)
- ADAMTSL3 (ADAMTS like 3)
- DST (dystonin)
- NSUN6 (NOP2/Sun RNA methyltransferase 6)
- BAZ2A (bromodomain adjacent to zinc finger domain 2A)
- MALL (mal, T cell differentiation protein like)
- PEAK1 (pseudopodium enriched atypical kinase 1)
- FLRT2 (fibronectin leucine rich transmembrane protein 2)
- ENTPD3 (ectonucleoside triphosphate diphosphohydrolase 3)
- GPC3 (glypican 3)
- CA1 (carbonic anhydrase 1)
- TAOK2 (TAO kinase 2)
- SHANK2 (SH3 and multiple ankyrin repeat domains 2)
- SPTA1 (spectrin alpha, erythrocytic 1)
- CEP43 (centrosomal protein 43)
- PRKCE (protein kinase C epsilon)
- ARTN (artemin)
- COL6A1 (collagen type VI alpha 1 chain)
- COL3A1 (collagen type III alpha 1 chain)
- DLK2 (delta like non-canonical Notch ligand 2)
- DYRK3 (dual specificity tyrosine phosphorylation regulated kinase 3)
- CHRNB3 (cholinergic receptor nicotinic beta 3 subunit)
- ATP2B2 (ATPase plasma membrane Ca2+ transporting 2)
- WDTC1 (WD and tetratricopeptide repeats 1)
- RPL18 (ribosomal protein L18)
- PIP5K1A (phosphatidylinositol-4-phosphate 5-kinase type 1 alpha)
- TMPRSS15 (transmembrane serine protease 15)
- TUBA3C (tubulin alpha 3c)
- FAM131A (family with sequence similarity 131 member A)
- FAM149A (family with sequence similarity 149 member A)
- PRB1 (proline rich protein BstNI subfamily 1)
- SIRPA (signal regulatory protein alpha)
- MINK1 (misshapen like kinase 1)
- KATNB1 (katanin regulatory subunit B1)
- ERCC2 (ERCC excision repair 2, TFIIH core complex helicase subunit)
- RAP2A (RAP2A, member of RAS oncogene family)
- DOCK10 (dedicator of cytokinesis 10)
- APAF1 (apoptotic peptidase activating factor 1)
- COLEC12 (collectin subfamily member 12)
- DNPH1 (2'-deoxynucleoside 5'-phosphate N-hydrolase 1)
- ACRV1 (acrosomal vesicle protein 1)
- ATP2B4 (ATPase plasma membrane Ca2+ transporting 4)
- CALML3 (calmodulin like 3)
- SRF (serum response factor)
- TFEB (transcription factor EB)
- EPM2A (EPM2A glucan phosphatase, laforin)
- FGF18 (fibroblast growth factor 18)
- HAO2 (hydroxyacid oxidase 2)
- GZMK (granzyme K)
- LAMP1 (lysosome associated membrane protein 1)
- SPDEF (SAM pointed domain containing ETS transcription factor)
- OR1E1 (olfactory receptor family 1 subfamily E member 1)
- PCBP3 (poly(rC) binding protein 3)
- RPS11 (ribosomal protein S11)
- CACNB1 (calcium voltage-gated channel auxiliary subunit beta 1)
- PKP2 (plakophilin 2)
- FYB1 (FYN binding protein 1)
- POFUT2 (protein O-fucosyltransferase 2)
- DOK5 (docking protein 5)
- LPAL2 (lipoprotein(a) like 2 (pseudogene))
- NUDT18 (nudix hydrolase 18)
- IFNA2 (interferon alpha 2)
- WAS (WASP actin nucleation promoting factor)
- CDC25C (cell division cycle 25C)
- GSTT4 (glutathione S-transferase theta 4)
- ETV5 (ETS variant transcription factor 5)
- TNFRSF11A (TNF receptor superfamily member 11a)
- ULK4 (unc-51 like kinase 4)
- SQSTM1 (sequestosome 1)
- CYP2C9 (cytochrome P450 family 2 subfamily C member 9)
- GPR15 (G protein-coupled receptor 15)
- IGF1 (insulin like growth factor 1)

Decreased expression (98):
- ABHD18 (abhydrolase domain containing 18)
- ABTB2 (ankyrin repeat and BTB domain containing 2)
- ACVR2B (activin A receptor type 2B)
- ARID3B (AT-rich interaction domain 3B)
- ARL15 (ARF like GTPase 15)
- ARSB (arylsulfatase B)
- BFSP1 (beaded filament structural protein 1)
- C1orf159 (chromosome 1 open reading frame 159)
- CAPRIN2 (caprin family member 2)
- CASP3 (caspase 3)
- CDK3 (cyclin dependent kinase 3)
- CHRM3 (cholinergic receptor muscarinic 3)
- CLCF1 (cardiotrophin like cytokine factor 1)
- CRYBB2P1 (crystallin beta B2 pseudogene 1)
- CRYBG3 (crystallin beta-gamma domain containing 3)
- CTNNBIP1 (catenin beta interacting protein 1)
- DGAT1 (diacylglycerol O-acyltransferase 1)
- DGCR11 (DiGeorge syndrome critical region gene 11)
- DOCK1 (dedicator of cytokinesis 1)
- DYNC2H1 (dynein cytoplasmic 2 heavy chain 1)
- EDEM1 (ER degradation enhancing alpha-mannosidase like protein 1)
- EFHD2 (EF-hand domain family member D2)
- EGLN3 (egl-9 family hypoxia inducible factor 3)
- ELOVL4 (ELOVL fatty acid elongase 4)
- FAAH (fatty acid amide hydrolase)
- FBXO5 (F-box protein 5)
- FSTL3 (follistatin like 3)
- GARRE1 (granule associated Rac and RHOG effector 1)
- GPATCH3 (G-patch domain containing 3)
- GPR143 (G protein-coupled receptor 143)
- GTF2H3 (general transcription factor IIH subunit 3)
- GUSBP3 (GUSB pseudogene 3)
- HEATR3 (HEAT repeat containing 3)
- HLA-J (major histocompatibility complex, class I, J (pseudogene))
- IGSF1 (immunoglobulin superfamily member 1)
- IRF9 (interferon regulatory factor 9)
- L2HGDH (L-2-hydroxyglutarate dehydrogenase)
- LINC00115 (long independently transcribed non-coding RNA 115)
- LRP3 (LDL receptor related protein 3)
- MAP4K3 (mitogen-activated protein kinase kinase kinase kinase 3)
- MAP9 (microtubule associated protein 9)
- MTCP1 (mature T cell proliferation 1)
- MTG1 (mitochondrial ribosome associated GTPase 1)
- NDUFAF7 (NADH:ubiquinone oxidoreductase complex assembly factor 7)
- NPIPB15 (nuclear pore complex interacting protein family member B15)
- NT5DC3 (5'-nucleotidase domain containing 3)
- P3H1 (prolyl 3-hydroxylase 1)
- PKD2 (polycystin 2, transient receptor potential cation channel)
- PLA2G10 (phospholipase A2 group X)
- POLR1F (RNA polymerase I subunit F)
- PRAF2 (PRA1 domain family member 2)
- R3HCC1L (R3H domain and coiled-coil containing 1 like)
- RAB3A (RAB3A, member RAS oncogene family)
- RASSF1 (Ras association domain family member 1)
- RSF1 (remodeling and spacing factor 1)
- SCAND1 (SCAN domain containing 1)
- SGTA (small glutamine rich tetratricopeptide repeat co-chaperone alpha)
- SH2B3 (SH2B adaptor protein 3)
- SIK1 (salt inducible kinase 1)
- SLC37A1 (solute carrier family 37 member 1)
- SMAD7 (SMAD family member 7)
- SND1-IT1 (SND1 intronic transcript 1)
- SPIDR (scaffold protein involved in DNA repair)
- SSR3 (signal sequence receptor subunit 3)
- SUPT5H (SPT5 homolog, DSIF elongation factor subunit)
- SUZ12P1 (SUZ12 pseudogene 1)
- TFAP4 (transcription factor AP-4)
- TFF2 (trefoil factor 2)
- TH (tyrosine hydroxylase)
- TMA16 (translation machinery associated 16 homolog)
- TMSB15A (thymosin beta 15A)
- TNNT1 (troponin T1, slow skeletal type)
- TPST2 (tyrosylprotein sulfotransferase 2)
- TRAPPC2 (trafficking protein particle complex subunit 2)
- TRIM5 (tripartite motif containing 5)
- TRIM8 (tripartite motif containing 8)
- TRMT2B (tRNA methyltransferase 2B)
- TTBK2 (tau tubulin kinase 2)
- TUBA3D (tubulin alpha 3d)
- TUT7 (terminal uridylyl transferase 7)
- USP6NL (USP6 N-terminal like)
- VCPIP1 (valosin containing protein interacting protein 1)
- WDR33 (WD repeat domain 33)
- WDR76 (WD repeat domain 76)
- XPNPEP3 (X-prolyl aminopeptidase 3)
- XRCC2 (X-ray repair cross complementing 2)
- YEATS4 (YEATS domain containing 4)
- YIPF3 (Yip1 domain family member 3)
- ZBTB25 (zinc finger and BTB domain containing 25)
- ZBTB39 (zinc finger and BTB domain containing 39)
- ZNF211 (zinc finger protein 211)
- ZNF365 (zinc finger protein 365)
- ZNF41 (zinc finger protein 41)
- ZNF428 (zinc finger protein 428)
- ZNF516 (zinc finger protein 516)
- ZNF532 (zinc finger protein 532)
- ZNF611 (zinc finger protein 611)
- ZNF652 (zinc finger protein 652)
